Gene set: 0179445-0000-3736
Species: Homo sapiens
Database: Harmonizome dataset CMAP Signatures of Differentially Expressed Genes for Small Molecules
Set type: small molecule perturbation
Association: gene-small molecule associations by differential expression of gene following small molecule perturbation
Measurement: gene expression by microarray

Increased expression (98):
AADAC, AAGAB, ACVR1B, ALK, APAF1, APOL6, ARTN, ATP10B, B3GNT4, BCL6, BTNL3, C4BPA, C6orf47, CACNG4, CADM1, CARTPT, CHRNA1, CILK1, CLCN4, CNOT4, COL21A1, COPE, COPZ2, DCAF1, DEAF1,
DKFZP434C153, DNAJB12, DNMT3A, DRD5, DST, DUOX1, ECM2, EDRF1, EFHD1, EPHB1, FLJ11292, GPLD1, GSTT4, HNF1B, HSP90B1, IHH, IL11, INKA2, KCNAB1, KCNH2, MAGOH2P, MAN1A2, MAP7D3, MBL2, MUC13,
NAV3, NFATC4, NME5, NNT, NPRL2, NRP1, OVOL1, PDE2A, PHF20, PIK3CD, PIP, PLA2R1, PLK3, PLXND1, POU2F2, PPP4R4, PRORP, PROX1, PRPH2, PTPN11, PYY, RAB6A, RAB6B, RABEP1, RBM34,
RDH5, RECQL5, SFI1, SKP2, SLC16A5, SLC5A3, SMARCA2, SRPK2, SRRT, TAOK2, TBX6, TET3, TNIK, TUBA3C, TUBGCP3, UBE2I, UTP18, WNT3, WSB1, ZBTB6, ZFP36L2, ZNF287, ZNF440

Decreased expression (98):
ADGRB2 AIPL1 ALOX15B AMN ANXA10 ATP1A3 BET1L C1QTNF3 CAMK4 CBX8 CCDC7 CFAP69 CHRNA6 COLGALT2 CORO7 CORT CPA2 CYBRD1 CYP1A1 DAAM2 DNAJC28 DOK5 EGFL7 ELSPBP1 FAAP100
FLJ21369 FOXRED2 GNL3LP1 GPR85 H1-3 H2AC14 H2BC15 HERC3 HOXA7 HOXC11 HSD17B1 IFNA14 INCENP KCNMB3 KIT KLF13 LAMC3 LMO2 MADCAM1 MAGEH1 MELTF MINDY1 MT1M NOL12 NTSR1
OR12D2 ORAI3 PARP6 PCDHA5 PGLYRP4 PICK1 PIGZ PIK3R5 PIN1P1 PLA2G1B PLEKHB1 PLPPR1 PPT2 PRAMEF10 PRDM1 PRELID3A PRR4 PTPRH RAB4B RASSF1 REEP1 RLN1 RNASEL RNF122 RNF39
RPL10L SARS2 SCG2 SLC10A1 SMO SPANXC STAC STRN SYNGR3 TAOK1 TESPA1 THRB TNFRSF8 TRAC TRAIP TRMT9B TSC22D4 VPS33A WDR25 YY2 ZNF205 ZNF415 ZNF480
